Gene list: BRD-K27971671
Species: Homo sapiens
Database: Harmonizome dataset LINCS L1000 CMAP Chemical Perturbation Consensus Signatures
Set type: small molecule perturbation
Association: gene-small molecule associations by differential expression of gene following small molecule perturbation
Measurement: gene expression by L1000 assay

Increased expression (268):
PSMC3IP CPLX2 PNLIPRP2 CCDC92 SLC13A2 MAGEB2 ASMT CRNN PPY2P WDR25 BBS10 GCAT CNGA3 LHX5 P2RX2 PLBD1 PTGES3 MRPL36 GPR32 KL TMEM127 HIRIP3 HOXB13 ITPK1 ZSCAN12
PPY PSPH NTAN1 SUV39H2 MPV17 MAGEB1 ACOX3 PNLIP GUCY2D LZTR1 CRIP1 SRRD SLC25A1 CTRC GPR25 POP5 LETM1 MTG1 CELA2A SULT2B1 CLPS CD160 CRIP2 THAP7 WFS1
NPAS1 CTRB2 PDE11A NFE2L2 CARS2 CEP290 SPAG11B LBX1 ZFX RAD51B DCAF17 H1-5 KLHL23 PYGO1 SLC25A23 PTMA SLC5A12 FGF8 UBE2L6 OGFOD2 SNHG20 H2AJ ARHGEF4 TRIM36 HTR7P1
KRT4 LMAN2L CPVL BLM BABAM2 UBE2D4 FER KIF5C MRPS18C NPHS1 PPP4R3B ARMCX4 RBL1 NKX2-8 DLX2 SLC49A3 NT5DC2 MRPS11 RNFT2 MCAT CHMP4A RNASEH2A ZNF804A MRPL40 SLC7A10
CPA1 MYH7 ZNF37BP SLC8B1 COQ7 TMEM106C MYL9 SAP30BP RPL23AP7 ATP1A2 KRT37 CENPO CRCT1 ITPKA DENND2A FABP5 TAX1BP3 PPM1E DET1 HTR7 NECAB2 CHML PITX2 COMMD9 TBX5
UROS DRG1 ZNF675 ALG12 MYH6 CHEK2 MLH3 SMIM2 SH3TC1 SLC5A1 JADE3 RWDD2A AP3S1 ZMAT5 SLC13A1 ADAMTSL2 CWH43 SPC25 FN3K BCS1L KIF18A RAD51 PDX1 TUSC2 H2AC8
DNASE2B UQCR10 TUBG2 EPCIP NKAIN1 MUSK GLRX5 DGKE NXN TXN2 KLK12 LINC00939 FBXO40 ASB7 SCTR DHFRP3 MAPK3 PRDX2 CPA4 CD1E GPRASP3 RPL3L TMSB15A ACOT8 GPR85
GATD3 ETAA1 OAZ1 SHQ1 RPP30 KRT33A H1-3 GRIN2D TRAPPC2L ORMDL2 TIMM8A ACP3 RANBP1 LRIT1 SLCO1C1 ZNF197 TTLL12 METTL1 SEC61A2 MARCHF2 FOXL1 NCK2 TBX10 PLK4 ZBTB10
MMP11 H2BC17 GDNF NACA2 DRC8 ZNF234 NAT8B LYZ PEX10 SPACA1 CETN2 VEGFB H2AC13 MTMR12 NUDT1 FNDC4 DRD4 COX6A1 ICAM2 MYBL1 UNG PSD MYOM2 STOML1 ADGRB2
UBE2L3 NCAPH2 ATP6V1F INHA MYF6 ALPK3 SOX15 ATOX1 EIF2B1 TXLNG LPAR4 PAIP2B NPY CCL25 CCDC121 CNPPD1 RAB30 CNP PRDM16 HAUS7 GLT8D1 KLK13 CRY1 SNTA1 RNF5
LYPD3 ESRRB TMEM268 TYROBP DENND2B SORBS3 MAPK4 DERA NACAD MAPKAPK3 METTL2B NPC2 DIDO1 ITSN1 CDKAL1 PAAF1 TRPM8 CSRP2

Decreased expression (256):
CLASRP, LRP12, CHD4, NCOA3, SMC3, CYP1A2, CHST4, BCL6, CDC50A, STAT5A, STK17B, FOXA2, HTATSF1, TEC, RAB14, C4BPA, PTK2B, SUGP2, TDO2, NT5E, CDH11, SPRY1, BRD2, UXT, CMAHP,
DERL1, CACNG5, ANKRD12, TXNRD1, YTHDF2, MATN1, MMP19, SLCO1A2, WIPF2, KAT6A, UBXN7, SRSF4, NR4A2, WASHC5, UFL1, C7, ELF1, LGI2, INPPL1, GML, NAA15, SYPL1, LRRC41, GPX2, INPP5B,
SNTB1, CHST1, NEAT1, FOSB, LAMP3, NBPF10, TUT4, ALPK1, ST3GAL6, CHD2, SMNDC1, IFNGR1, RASSF9, PIK3CA, SRRM2, ETV5, RPS16, APOH, FGA, DHX9, PCDH17, PTPN6, DUSP4, CHRM4, EML2,
GABPB1, BCL2L14, NFAT5, CHST2, PRRC1, TSHB, HYAL1, MDM2, NDUFV2, ARID1A, CCL21, SPP2, GOLGA2, TFPI, PTGS2, CSNK1G1, ROCK1, SYT13, TCP11, RPL5, SEC62, MASP2, ITIH4, GPR107, BRD4,
SLC10A1, FGG, SENP6, RGS17, CYP2E1, CSHL1, MAPK8, LAT2, SLC22A1, CALB1, DAPP1, SLCO1B1, EIF6, ESF1, CETN1, RNF39, ZNF12, HOXB6, TFR2, TRIM10, RARB, SPIN1, CCDC102B, JAK3, GADD45A,
KTN1, PTPN7, C8B, SETD1B, TASL, PIK3R4, ANXA4, TAF4B, MAU2, TP53BP2, SMCP, UVRAG, DLG1, FOXI1, TM2D1, YES1, SMARCA5, MYCBP2, NRXN3, NTS, SLC9A8, PNN, SCAF8, IFNA17, DHX38,
MET, DNMT1, TMEM120B, SUSD6, SIPA1L1, MCM2, FMO3, SLCO1B3, MS4A1, IFNA21, PPIF, GLDC, JUN, PARP1, CFHR2, TMEM87A, ITGB7, SEC14L1, RAD23A, LPIN2, CPOX, GRIN2A, AHR, HAO1, CPT1A,
SCD5, SLC39A6, PPP1R10, RNF44, CHTOP, ADH1A, RPS8, MAPK8IP3, EGR3, SPDEF, AKR1C1, CEP350, ZFP36, HSPA9, AHCYL1, TAF5L, CYP2C9, GPRIN2, EHD3, ATP1A1, ANK1, SGK1, N4BP2L1, MFHAS1, IL19,
ZNF274, ZPBP, KDSR, ZNF701, BAAT, ZNF281, C9orf78, GMCL1, AVL9, DYNC1LI2, BCHE, MATR3, FGL1, PAX8, RCBTB1, DTX4, PUM1, ANKRA2, PAM, RTCA, GDF15, MYC, LGALS14, CCL19, ZNF611,
MEST, PDPR, TRIM22, RALGDS, ARHGEF38, TAF1D, SQSTM1, TM4SF4, SERPINB10, ATXN8OS, GMEB1, SNAI2, HP, LPAR2, RPL3, AKR1C2, GCKR, UTP11, UBE2A, SCN10A, CD47, CD82, KMT5B, ZNF654, RSRC1,
DIP2A, TAF1, TNFSF8, SELL, ZIM2, POTEKP
